Organism: Homo sapiens
Source: Enrichr library LINCS L1000 Chem Pert
Set type: genes differentially expressed after treatment with a drug or compound
Resource: https://clue.io/

Up-regulated or higher (137):
CCND2, ZXDB, CHML, ZNF586, KNL1, MIS18A, UBE2C, NPY, NFIB, HINT1, HSP90B1, IGHM, AGRN, MAGOHB, HUNK, BDH2, IL27RA, PPID, ERLIN1, NSUN6, NR0B1, PSMF1, ANKRA2, DR1, DICER1,
RAD50, LSM14A, C1orf35, COL11A2, CNOT8, CYP51A1, CASKIN2, ZNF10, ADAMTS8, CDH3, HUS1, COPZ2, DKFZP434A062, ARIH1, KATNA1, CEP104, HSPG2, BMAL1, IGFBP1, DYSF, CCZ1, LOC145678, TBC1D9B, CLN3, HSPH1,
AMDHD2, TBC1D1, DTL, HDC, PTK2B, GNS, MARS1, NTRK2, PATJ, SYNRG, HNF4G, IFNA2, BRD3OS, WASHC4, ALPG, NUDT21, ITGB1BP2, AASS, NPM1, AVEN, NRXN3, ALDOB, ZXDC, ATP6V1E1, ITGB4,
PAX8, PIP4K2C, IFT74, IFI44L, TMEM258, NPHP4, APEH, FBXL12, CAPN11, CDHR1, PHGDH, ATXN10, ABI2, P4HA2, CNOT3, NREP, AGO2, TAF1A, AKAP9, DOCK6, CTSL, NPAS1, NQO1, TIMELESS, NRG1,
C21orf91, CAPRIN1, AP3S2, CDH17, TGFBR2, ATP6V0A1, ABCA5, PTPRJ, MELK, COPS8, ZFAND5, TCP11L1, CORO1A, AP2S1, IFT81, FBXO9, PTPN13, ARG2, JMJD7, AKAP8L, ADH5, DMWD, CILP, DPYSL4, BTD,
ODR4, CCNC, EPOR, SMC1A, IQCH, RASA1, CLEC16A, EI24, FAM135A, PRC1, NR0B2, CACNB2

Down-regulated or lower (70):
ADGRE5, ADRB3, APOBEC1, ASGR2, ATXN2L, BAHD1, BRCA2, C2, CACNB1, CASP6, CBS, CCHCR1, CD6, CDC34, CDK2, CELF2, CEP164, CEP83, CHRNE, CLPP, COL6A1, CRIPT, CTAG2, CTNNA1, DDAH1,
DHDDS, DNAJC9, DOT1L, EFNA4, ELF4, EPB41L2, EVC, EYA2, FBN1, FXR2, GATA2, GATA3, GRB10, HEATR1, HFE, HSD17B11, ICAM3, KCTD5, KXD1, LPGAT1, MTERF3, NFKB2, NR5A2, NRAS, PAFAH1B3,
PIK3C3, PPP1R17, RAB27A, RTN2, SCRN1, SLC25A46, SMARCC1, SMNDC1, ST7, SYNE2, XBP1, ZMYM2, ZNF451, ZNF821, ZNF83, ZNF862, ZSCAN12, ZSCAN16, ZYX, ZZEF1

Gene set: CPC006 PL21 6H-piplartine-10.0
